Organism: Homo sapiens
Source: Harmonizome dataset NIBR DRUG-seq U2OS MoA Box Gene Expression Profiles
Set type: drug perturbation
Association: gene-drug perturbation associations by differential expression of gene following drug perturbation
Measurement: gene expression by RNA-seq

Increased expression (1):
- CSNK1E (casein kinase 1 epsilon)

Gene list: AA-57-CF49_0.01uM
Dose=0.01uM, Menadione, Oxidative stress inducer;Vitamin K3;Cell Division Cycle CDC25 Phosphatase Inhibitors targeting GGCX, VKORC1, VKORC1L1 (Novartis, 4055)
Link: https://pubchem.ncbi.nlm.nih.gov/compound/4055
